Set: CPC019 VCAP 6H-BRD-K64366758-10.0
Species: Homo sapiens
Database: Enrichr library LINCS L1000 Chem Pert
Set type: genes differentially expressed after treatment with a drug or compound
Resource: https://clue.io/

Up-regulated or higher (24):
ADH5, ASRGL1, C5, CASP10, CBLL1, CDC14A, CDHR1, CFAP298, CPA4, CSNK1A1, DNAJC6, EHD1, ENSA, ERLIN1, GRID2, JUN, MNAT1, NOTCH1, PRKAG2, PTGDR, RBM15B, RRP8, SNCA, STX1A

Down-regulated or lower (21):
- ACAA2 (acetyl-CoA acyltransferase 2)
- CMAS (cytidine monophosphate N-acetylneuraminic acid synthetase)
- COPZ1 (coat protein complex I subunit zeta 1)
- HSPG2 (heparan sulfate proteoglycan 2)
- HUS1 (HUS1 checkpoint clamp component)
- IFNA14 (interferon alpha 14)
- KCNA2 (potassium voltage-gated channel subfamily A member 2)
- MTCL1 (microtubule crosslinking factor 1)
- NRCAM (neuronal cell adhesion molecule)
- PRAMEF12 (PRAME family member 12)
- PRR16 (proline rich 16)
- SYNRG (synergin gamma)
- TAFAZZIN (tafazzin, phospholipid-lysophospholipid transacylase)
- ZNF783 (zinc finger protein 783)
- ZNF79 (zinc finger protein 79)
- ZNF862 (zinc finger protein 862)
- ZNHIT2 (zinc finger HIT-type containing 2)
- ZNHIT6 (zinc finger HIT-type containing 6)
- ZSCAN12 (zinc finger and SCAN domain containing 12)
- ZSCAN16 (zinc finger and SCAN domain containing 16)
- ZYX (zyxin)
